Organism: Homo sapiens
Source: BioGRID ORCS
Library: RAS Interactome (Adhikari, 2018) (CRISPRn, knockout, Cas9)
Format: Pool, positive and negative selection
Genes scored: 476
Analysis: EdgeR
Hit criterion: Score.1 (Log2) < -0.5 AND Score.2 (p-Value) < 0.05 AND Score.3 (FDR) < 0.01 OR Score.1 (Log2) > 0.5 AND Score.2 (p-Value) < 0.05 AND Score.3 (FDR) < 0.01
Study: Adhikari H (2018), PMID 30194290

Hits (166):
- EFR3A: Log2 -3.14
- SNAP47: Log2 -2.52
- FBXO5 (F-box protein 5): Log2 -2.12
- RFT1: Log2 -2.08
- SLC6A15: Log2 -1.98
- RAP2C: Log2 -1.97
- IL6ST: Log2 -1.89
- TUB: Log2 -1.88
- VMA12 (vacuolar ATPase assembly factor VMA12): Log2 -1.81
- SEC23IP: Log2 -1.78
- PPIH: Log2 -1.71
- TMED8: Log2 -1.65
- PLEKHA5: Log2 -1.59
- TGM1 (transglutaminase 1): Log2 -1.54
- SPECC1: Log2 -1.54
- BSG: Log2 -1.46
- UACA: Log2 -1.41
- SEMA4C: Log2 -1.4
- FAM234A: Log2 -1.35
- KLRG2: Log2 -1.35
- KIRREL1: Log2 -1.28
- EGFR (epidermal growth factor receptor): Log2 -1.28
- SELENOS: Log2 -1.24
- VEZT: Log2 -1.24
- EMC7: Log2 -1.24
- BSDC1: Log2 -1.2
- TGOLN2 (trans-golgi network protein 2): Log2 -1.18
- WDR6: Log2 -1.14
- HSPA8: Log2 -1.13
- CDC42EP4: Log2 -1.13
- PRXL2A: Log2 -1.12
- EHD1: Log2 -1.11
- DLG1: Log2 -1.09
- TOR1AIP2: Log2 -1.03
- SLC12A2: Log2 -1.02
- RAB10: Log2 -0.997
- PKP4: Log2 -0.973
- ADAM17: Log2 -0.962
- SLC7A1 (solute carrier family 7 member 1): Log2 -0.953
- VAMP2: Log2 -0.948
- GNAS: Log2 -0.937
- MEAK7: Log2 -0.936
- MBOAT7: Log2 -0.918
- MMGT1: Log2 -0.917
- AKAP12: Log2 -0.916
- UBIAD1: Log2 -0.906
- CNNM3: Log2 -0.892
- SLC39A6: Log2 -0.874
- PREB: Log2 -0.862
- SLC23A2: Log2 -0.858
- DCUN1D3: Log2 -0.855
- VRK2: Log2 -0.854
- SYAP1: Log2 -0.854
- ATG2B: Log2 -0.854
- SLITRK5: Log2 -0.842
- CDK4: Log2 -0.827
- EMC8: Log2 -0.808
- HSD17B4: Log2 -0.802
- ACSL3: Log2 -0.799
- MCAM: Log2 -0.792
- LNPEP: Log2 -0.772
- LPCAT1: Log2 -0.769
- NHERF2 (NHERF family PDZ scaffold protein 2): Log2 -0.765
- VAPA: Log2 -0.764
- VANGL1: Log2 -0.743
- YKT6 (YKT6 vesicular SNARE protein): Log2 -0.741
- SIRPA: Log2 -0.738
- LLGL1: Log2 -0.732
- CD46: Log2 -0.723
- CEMIP2: Log2 -0.706
- NECTIN3: Log2 -0.704
- FGFRL1: Log2 -0.703
- PositiveControl: Log2 -0.702
- FAM91A1: Log2 -0.701
- RAP1GDS1: Log2 -0.696
- TMEM237: Log2 -0.695
- ARL13B: Log2 -0.694
- CTNNAL1: Log2 -0.693
- EFR3B: Log2 -0.691
- CCP110: Log2 -0.657
- MBTPS1: Log2 -0.653
- RSPRY1: Log2 -0.648
- ARAF: Log2 -0.634
- USE1: Log2 -0.633
- SLC20A1: Log2 -0.63
- BAIAP2: Log2 -0.627
- DRG1: Log2 -0.613
- CTNND1: Log2 -0.587
- PDXDC1: Log2 -0.585
- PIP5K1A: Log2 -0.579
- STEAP3: Log2 -0.576
- TMEM214: Log2 -0.573
- LSR: Log2 -0.564
- ALDH3A2: Log2 -0.562
- GOLGA3 (golgin A3): Log2 -0.562
- RAB2B: Log2 -0.559
- CDK5: Log2 -0.538
- GOLGA5: Log2 -0.537
- USP6NL: Log2 -0.533
- SNX3 (sorting nexin 3): Log2 -0.529
- BRAF: Log2 -0.525
- TFRC: Log2 -0.516
- PLSCR3: Log2 -0.512
- TMPO (thymopoietin): Log2 -0.5
- SLC16A1 (solute carrier family 16 member 1): Log2 0.509
- STEAP1: Log2 0.511
- SEMA4D (semaphorin 4D): Log2 0.521
- TULP3: Log2 0.521
- MAP4K3: Log2 0.523
- PTPN1: Log2 0.532
- FLOT1: Log2 0.547
- NUP155: Log2 0.549
- C2CD2L: Log2 0.553
- RAPGEF6: Log2 0.557
- DEPDC1B: Log2 0.567
- SNAP23: Log2 0.584
- PLCH1 (phospholipase C eta 1): Log2 0.588
- MTM1: Log2 0.592
- SOAT1: Log2 0.598
- CCNB2: Log2 0.598
- CEP104: Log2 0.614
- FAM171A2: Log2 0.618
- IGF2R: Log2 0.624
- SLC6A6: Log2 0.624
- SAR1A: Log2 0.637
- KIDINS220: Log2 0.642
- RER1: Log2 0.646
- ATP1A1: Log2 0.657
- CYP51A1: Log2 0.67
- ABCE1: Log2 0.681
- ABHD12: Log2 0.682
- CXADR: Log2 0.69
- RAB21 (RAB21, member RAS oncogene family): Log2 0.708
- PTPN9: Log2 0.709
- HM13: Log2 0.76
- JPH1 (junctophilin 1): Log2 0.766
- LYN (LYN proto-oncogene, Src family tyrosine kinase): Log2 0.768
- DSG2: Log2 0.775
- AAAS: Log2 0.781
- NSDHL: Log2 0.804
- MPZL1: Log2 0.811
- BCL2L13: Log2 0.824
- CCDC47: Log2 0.828
- EFCAB5: Log2 0.85
- SLC30A5 (solute carrier family 30 member 5): Log2 0.853
- ARC: Log2 0.859
- DHCR7: Log2 0.865
- ADD3 (adducin 3): Log2 0.869
- ZDHHC20: Log2 0.87
- ANKRD13C: Log2 0.885
- MARVELD2: Log2 0.89
- STX6: Log2 0.92
- LZTR1: Log2 0.931
- DNM1L: Log2 0.934
- CPNE8: Log2 0.946
- YES1: Log2 0.955
- NDUFAF2: Log2 0.968
- HSDL2: Log2 1
- EPB41L5: Log2 1.04
- SC5D: Log2 1.07
- TMEM109: Log2 1.09
- ARL6IP5: Log2 1.1
- PIP4P1: Log2 1.1
- ACSL4: Log2 1.21
- STIM1: Log2 1.22
- CSNK1G3: Log2 1.24

Screen: Cell-essential genes (HRASG12V isoform) in HEK-HT, HRASG12V isoform
A focused RAS Interactome library targeting 476 genes was generated. Any gene with a log2 fold change < -0.5 and a p-value < 0.05 with an FDR < 0.01 was considered to be a negatively enriched or depleted gene hit, whereas any gene with a log2 fold change > 0.5 and a p-value < 0.05 with an FDR < 0.01 was considered to be a positively enriched gene hit. The HEK-HT cells are expressing an oncogenic version of one RAS isoform. This HRAS screen involved HEK-HT cells with the HRASG12V isoform.
Cells: HEK-HT (Embryonic Kidney Cell Line)
Setup: Timecourse, 21 Days, HRASG12V isoform
Phenotype: cell proliferation
